Organism: Homo sapiens
Source: Enrichr library LINCS L1000 Chem Pert
Set type: genes differentially expressed after treatment with a drug or compound
Resource: https://clue.io/

Up-regulated or higher (35):
- AQP1 (aquaporin 1 (Colton blood group))
- NALF2 (NALCN channel auxiliary factor 2)
- ITCH (itchy E3 ubiquitin protein ligase)
- APLNR (apelin receptor)
- ZNF768 (zinc finger protein 768)
- BIN3-IT1 (BIN3 intronic transcript 1)
- JPT2 (Jupiter microtubule associated homolog 2)
- CEND1 (cell cycle exit and neuronal differentiation 1)
- NAXD (NAD(P)HX dehydratase)
- CLPX (caseinolytic mitochondrial matrix peptidase chaperone subunit X)
- CCL5 (C-C motif chemokine ligand 5)
- SPP1 (secreted phosphoprotein 1)
- MSH6 (mutS homolog 6)
- ABCE1 (ATP binding cassette subfamily E member 1)
- MVB12B (multivesicular body subunit 12B)
- AIMP2 (aminoacyl tRNA synthetase complex interacting multifunctional protein 2)
- DLGAP1 (DLG associated protein 1)
- GAR1 (GAR1 ribonucleoprotein)
- DNAJC9 (DnaJ heat shock protein family (Hsp40) member C9)
- EP400 (E1A binding protein p400)
- TNFAIP8 (TNF alpha induced protein 8)
- ASCC3 (activating signal cointegrator 1 complex subunit 3)
- FIS1 (fission, mitochondrial 1)
- HUS1 (HUS1 checkpoint clamp component)
- WWC2 (WW and C2 domain containing 2)
- TCF12 (transcription factor 12)
- KCND3 (potassium voltage-gated channel subfamily D member 3)
- CBFA2T2 (CBFA2/RUNX1 partner transcriptional co-repressor 2)
- CDK2 (cyclin dependent kinase 2)
- BATF (basic leucine zipper ATF-like transcription factor)
- GMNN (geminin DNA replication inhibitor)
- DSG2 (desmoglein 2)
- COX7A2 (cytochrome c oxidase subunit 7A2)
- PRPF18 (pre-mRNA processing factor 18)
- CDC20 (cell division cycle 20)

Down-regulated or lower (19):
CDC14B, ENPP1, CD8A, CNPPD1, DNAH17, DZIP1, ARHGAP35, KDM4A, NRIP3, CD86, LEPR, PAPPA2, TMEM230, CD33, LHX1, AMACR, PPIC, ICAM3, BHLHE40

Set: CPC015 ASC 24H-gw 3965 hydrochloride-10.0
